Genes Up-Regulated In Expression In VUB01 Vs VUB03 hESCs GSE7179
Mus musculus, Enrichr library HDSigDB Mouse 2021

Study: GSE7179
Set type: gene signatures collected for Huntington's disease research
Resource: https://www.hdinhd.org/

Genes (87):
Abcb6, Acaa2, Aldh7a1, Ankef1, Ankle1, Arg2, Bicd2, Cchcr1, Chchd2, Churc1, Clk4, Coa7, Ddb2, Ddx17, Ddx3x, Ddx3y, Dhrs7b, Dhx9, Dnajc21, Dpf2, Dync1li2, Eif1ax, Eif5a, Fam117b, Fancd2,
Fbxo5, Foxn3, Gga2, Grb10, Gstt1, Guf1, Itgb1bp1, Kdm5c, Kdm5d, Kdm6a, Lins1, Marchf8, Nanp, Narf, Nfatc2ip, Nipa1, Nlrp2, Nrg3, Ogt, Pdss2, Peg3, Phykpl, Pkib, Ppp1cb, Prr14l,
Psmd5, Psph, Pter, Ptprn, Ptprn2, Rae1, Rbm25, Rdh13, Ret, Rgmb, Rps4x, Sec23b, Serinc3, Shank2, Slc1a6, Slc36a1, Sry, Ssx2ip, Thnsl1, Tmem151b, Tmem245, Tmtc1, Tob1, Trim45, Trim9,
Tyw5, Usp31, Usp9x, Usp9y, Uty, Wars2, Ybey, Zfx, Zfyve21, Zgrf1, Zmynd8, Zxdb
